# ENPP1

Organism: Homo sapiens
Source: Enrichr library LINCS L1000 CRISPR KO Consensus Sigs
Set type: genes differentially expressed after knockdown, knockout, mutation or overexpression of the named gene
Resource: https://maayanlab.cloud/sigcom-lincs/#/Download

Up-regulated or higher (240):
ATRAID SPRR3 CDCA4 MEF2C RCAN1 ABCG2 IFIT1 KLF2 CXCL8 IFI35 LPIN1 SYNM CYBB HDAC9 MT1F SERPINB2 VSIG4 MMRN1 DDX3Y COMT SSR2 MAGEA3 PDGFRA RND3 GSTM3
COMMD3 AOX1 GFAP SLC7A7 PFKP PPP1R14B PLAC8 EIF1AY PTGER4 SLC39A4 PSAP XPNPEP2 BST2 TMEM140 GIMAP4 IFI44L MKKS GRB7 PLOD2 RGS2 UPP1 IFIT3 MSR1 PARP12 ARL2
CDC42 CCR2 NAV3 SCRG1 USP9Y OAS2 BMP7 PEG10 WASHC4 CSF1 UCHL1 TNFAIP2 F2RL1 GATM APRT PRKCSH KRT13 FXYD5 ELK3 MCTP1 GPM6A VPS37B PTX3 LRRN3 RNASE1
LZTFL1 APBB1IP ADAMTS1 AMIGO2 RPS4Y1 TIMM22 MT1G LACTB2 IFIT2 VPS51 KRT6A JUP GBP2 GCA S100A12 PODXL VLDLR MAL HSPA1A EIF3G HSF1 GUCY1A1 PLK2 SGCB F13A1
BMI1 PROM1 EFEMP1 CSGALNACT1 ACAT1 MT1X ANOS1 GULP1 MX2 EDN3 MT2A ANKRD28 PLK1 ADGRG6 VNN1 ARPC4 SP110 SUPV3L1 RHCG EFHD1 CASP10 TNNT1 EVI2A BMP6 KRT81
AREG ERGIC3 MT1H PMP2 SGK1 GJA1 NDRG1 ME3 CLTB S100A7 EDEM2 BAMBI TPD52L1 S100A2 PPP2R3C IFIH1 MS4A4A DEFB1 COL11A1 MLLT3 GMPS VTCN1 IFIT5 IFT20 GNG11
CD34 CCN1 BLNK ALDH3B2 RAB11FIP1 EPHA2 DKK1 SUCLG1 SGCE CSRP2 CRNN NRCAM ICAM2 SLC1A1 TDO2 CD38 BHLHE41 RSAD2 S100A9 MKNK1 THEMIS2 KRT5 SERPINB6 JUNB TBXA2R
RBKS EML3 MCUB TMEM100 MAPKAPK5 CRYAB CXCL5 PFKL ZEB2 SCN3A PRAME KRT14 RHOBTB1 SDC1 PI3 QKI HSPA2 MSRA GAP43 ACKR3 MT1E TNFRSF17 MAGEA6 MME PNMA2
RRAGD TEK MX1 IFI44 TNFAIP1 GLDC HERC5 ADSL MAGEA12 S100A8 FOXG1 KRT6B PRDX4 CALB1 RB1 TP53I3 MS4A6A GIMAP6 DPYD PUF60 ZFP36L2 IFI6 SLC2A5 RELB TSPO
KDM5D ANXA1 TFEC FGF1 DOK5 AHCY PIEZO1 ATF3 MT1HL1 TNNC1 RAPGEF2 KRT7 RARRES1 PLSCR4 FZD6

Down-regulated or lower (245):
A2M ABCC4 ABCD3 ACSL3 ACSL5 ADCY1 ADCY9 ADGRG2 AGR2 AGT AHCYL2 AKAP8L AKR1C1 AKR1C2 ALDH5A1 AMACR AOC3 APOD ARG1 ARIH1 ARMCX2 ASS1 ATP1A1 AUTS2 AVL9
AVPI1 AZGP1 B4GALT1 BEX3 BPIFA1 C1S C3 C4BPA CACNA2D2 CALCA CBX1 CCL19 CCR7 CD27 CD3D CD52 CD74 CD81 CD8A CDC42EP4 CDH1 CDS1 CEACAM5 CEACAM6 CELSR1
CEMIP CES1 CFB CGA CHD7 CHD9 CHP1 CHST2 CKB CLDN3 CLDN4 CMTM6 COL6A3 CP CPE CRISPLD2 CSAD CST7 CTSH CXCL13 CXCL9 CYP1A1 DBP DCLK1 DEGS1
DHCR24 DPYSL3 EGR2 EHF EIF1AX ELL2 EPCAM ETS2 EXPH5 F7 FABP5 FADS2 FASN FEM1B FHOD3 FNBP1 FOXF1 GCLC GEM GNA11 GNAL GOLM1 GPX2 GREB1 GSE1
GTF2I GZMK HACD1 HACD3 HLA-B HLA-DPA1 HLA-DPB1 HLA-DQA1 HMGCS2 HNRNPA3 HP ID4 IGFBP2 IGFBP5 IL6ST JARID2 KCND3 KDM6A KIAA0513 KIF14 KIF5B KPNA3 KPNB1 LEF1 LGALS3BP
LIMA1 LONP2 LPCAT1 LPL LPP LSM5 LTF LUM LYZ MAGED1 MAOA MAP7 MCCC2 MFAP4 MICAL2 MLPH MMP9 MSMB MXRA7 MYH10 NEFH NEFM NELL2 NFATC3 NKX3-1
NPTN NUSAP1 OLFM1 PAFAH1B1 PAX5 PCNA PCP4 PDIA3 PDZK1 PER3 PIP PITPNC1 PLA2G7 PPARG PPP1R13B PRDX2 PRKAR1A PRKAR2B PRKCZ PRUNE2 PTCH1 PTGS2 PTK2 PURA RAB20
RAD23B RARRES2 RASGRP1 RBPMS RET RREB1 SCD SCGB1A1 SCNN1A SEC62 SELENBP1 SERPINE2 SERPINF1 SERPING1 SETBP1 SFTPA2 SFTPB SFTPC SFTPD SIRT3 SLBP SLC16A6 SLC24A3 SLC26A2 SLC39A6
SLC6A15 SMC1A SMTN SNAI2 SNAP25 SNX7 SOBP SORBS1 SORBS2 SORD SOX9 SPARCL1 SPG11 SPOCK2 SRD5A1 STK10 STK39 SUB1 SULT1A1 TARP TBC1D16 TBC1D8 TBL1X TENT4A TESC
TFF3 TGFBI TGM2 THBS4 TIMP1 TIMP3 TMT1A TNS1 TOX3 TRAF5 TRPM4 TSPAN8 UBA1 USP12 VAMP1 WFDC1 WFDC2 WIPI1 XCL1 ZKSCAN1
